CRCGN008_HEPG2_24H:G10
Homo sapiens, Harmonizome dataset Carcinogenome Chemical Perturbation Carcinogenicity Signatures

methoxychlor 5.0 um perturbation at 24 h in HEPG2 (Carcinogenome)

Set type: small molecule perturbation
Association: gene-small molecule perturbation associations by differential expression of gene following small molecule perturbation
Measurement: gene expression by L1000 assay

Increased expression (45):
- NUDT9 (nudix hydrolase 9)
- BPHL (biphenyl hydrolase like)
- HLA-DMA (major histocompatibility complex, class II, DM alpha)
- P4HTM (prolyl 4-hydroxylase, transmembrane)
- PRR15L (proline rich 15 like)
- DYNLT3 (dynein light chain Tctex-type 3)
- CYCS (cytochrome c, somatic)
- GATA2 (GATA binding protein 2)
- MYBL2 (MYB proto-oncogene like 2)
- SMARCD2 (SWI/SNF related BAF chromatin remodeling complex subunit D2)
- NENF (neudesin neurotrophic factor)
- METRN (meteorin, glial cell differentiation regulator)
- CORO1A (coronin 1A)
- RXYLT1 (ribitol xylosyltransferase 1)
- CCDC85B (coiled-coil domain containing 85B)
- DYRK3 (dual specificity tyrosine phosphorylation regulated kinase 3)
- TNIP1 (TNFAIP3 interacting protein 1)
- ZNF589 (zinc finger protein 589)
- GPATCH8 (G-patch domain containing 8)
- KIF20A (kinesin family member 20A)
- HBE1 (hemoglobin subunit epsilon 1)
- HMOX1 (heme oxygenase 1)
- POLR2I (RNA polymerase II subunit I)
- CCNF (cyclin F)
- AXIN1 (axin 1)
- HACD3 (3-hydroxyacyl-CoA dehydratase 3)
- TIAM1 (TIAM Rac1 associated GEF 1)
- APOO (apolipoprotein O)
- CDC45 (cell division cycle 45)
- CHST2 (carbohydrate sulfotransferase 2)
- WARS1 (tryptophanyl-tRNA synthetase 1)
- HSPB1 (heat shock protein family B (small) member 1)
- HBZ (hemoglobin subunit zeta)
- RPP40 (ribonuclease P/MRP subunit p40)
- AKR7A3 (aldo-keto reductase family 7 member A3)
- FXYD6-FXYD2 (FXYD6-FXYD2 readthrough)
- DPH2 (diphthamide biosynthesis 2)
- BCL7C (BAF chromatin remodeling complex subunit BCL7C)
- FAM149A (family with sequence similarity 149 member A)
- UCHL3 (ubiquitin C-terminal hydrolase L3)
- DCTD (dCMP deaminase)
- ABHD14A (abhydrolase domain containing 14A)
- CALM3 (calmodulin 3)
- SNCA (synuclein alpha)
- HSD17B10 (hydroxysteroid 17-beta dehydrogenase 10)

Decreased expression (45):
IARS2, OXA1L, GOLT1B, PCNA, CCNB2, TSEN2, SYNGAP1, FASTKD5, MAPK13, DHRS7, HSD17B11, HMGCS1, CMAS, RBM15B, ALDH1A1, ANKRD10, CRK, CDC25B, DNAJB6, CASP7, RECQL, CIAPIN1, MFSD6, HOXD1, EPHA4,
PANX1, WASF1, CCNH, EXT1, NISCH, FRK, CHEK1, PARG, STAG3, ACVR1, PRPF4, CDK6, CMTM6, MOBP, PROS1, NR3C2, PRR5L, RFX7, ZNF155, GUCY1B1
